14d CIM
Rattus norvegicus, Enrichr library TG GATES 2020

Set type: genes differentially expressed in rat or human cells and tissues after a compound
Resource: https://toxico.nibiohn.go.jp/english/

Genes (39):
- Aldh1a1 (aldehyde dehydrogenase 1 family, member A1)
- Asrgl1 (asparaginase and isoaspartyl peptidase 1)
- C2h4orf33 (similar to human chromosome 4 open reading frame 33)
- Cd163 (CD163 molecule)
- Cdh17 (cadherin 17)
- Cyp1a1 (cytochrome P450, family 1, subfamily a, polypeptide 1)
- Cyp1a2 (cytochrome P450, family 1, subfamily a, polypeptide 2)
- Cyp4a8 (cytochrome P450, family 4, subfamily a, polypeptide 8)
- Cyp51 (cytochrome P450, family 51)
- Dio1 (iodothyronine deiodinase 1)
- Enpp5 (ectonucleotide pyrophosphatase/phosphodiesterase family member 5)
- Epha3 (Eph receptor A3)
- Gsta3 (glutathione S-transferase alpha 3)
- Gstp3 (glutathione S-transferase pi 3)
- Hook3 (hook microtubule-tethering protein 3)
- Idi1 (isopentenyl-diphosphate delta isomerase 1)
- Il1a (interleukin 1 alpha)
- Lum (lumican)
- Lyz2 (lysozyme 2)
- Popdc2 (popeye domain cAMP effector 2)
- Prcp (prolylcarboxypeptidase)
- Rnf6 (ring finger protein 6)
- Sephs2 (selenophosphate synthetase 2)
- Slc16a6 (solute carrier family 16, member 6)
- Ca1 (carbonic anhydrase 1)
- Sparcl1 (SPARC like 1)
- Sqle (squalene epoxidase)
- Tlk1 (tousled-like kinase 1)
- Tm7sf2 (transmembrane 7 superfamily member 2)
- Tmem163 (transmembrane protein 163)
- Tom1l2 (target of myb1 like 2 membrane trafficking protein)
- Trim47 (tripartite motif-containing 47)
- Tsc22d1 (TSC22 domain family, member 1)
- Ttc9c (tetratricopeptide repeat domain 9C)
- Ugt2b1 (UDP glucuronosyltransferase 2 family, polypeptide B1)
- Vsig10 (V-set and immunoglobulin domain containing 10)
- Wfdc2 (WAP four-disulfide core domain 2)
- Wtap (WT1 associated protein)
- Zfp423 (zinc finger protein 423)
